Organism: Mus musculus
Source: Enrichr library Gene Perturbations from GEO
Set type: genes differentially expressed after knockdown, knockout, mutation or overexpression of the named gene
Resource: http://www.ncbi.nlm.nih.gov/geo/

Up-regulated or higher (312):
Mrps18b, Gm12481, Mcm6, Dek, Snrpe, Hax1, Atp5mf, Ctnnbl1, Llph, Mdh2, Cfl1, Cenpn, Prim1, Ints6, Cct7, Pomp, Hmgb2, Snrpc, Rps23, Stub1, Tuba1b, Csnk2b, Trir, Eif3j1, Psmc3,
Ptma, Nedd8, Pnp, Akap12, Bop1, Rpl14, Ccnb1, Rtn4, Lsm3, Usp39, Nme1, Prep, Eef1g, Mcm5, Aurka, Clic1, Srsf7, Mad2l1, Cse1l, Snrpd2, Rps18, Nhp2, Gm5805, Asf1b, Taf9,
Rrm2, Rps12, Gm13430, Rps18-ps6, Eif5a, Aars1, Cdk1, Psmb7, Cdc123, Ppa1, Cdc34, Rps2, Rbm3, Slc25a33, C1qbp, Manf, Dstn, Ranbp1, Banf1, Mybbp1a, Prpsap1, Pfn1, Gm10709, Srsf9, Mat2a,
Oaz1, Nutf2, Ddx39b, Ndufa8, Rrm1, Rad51, Amd1, Rpl18, Prelid3b, Ifrd1, Nup85, Ldha, Gcsh, Ube2c, Cks2, Prdx1, LOC630855, Gtf2e2, Psmb6, Psat1, Psph, Mthfd2, Trip13, Gm2710, Psmd14,
Rps11, Kpna2, Dynll1, Emg1, Rpl35, Ybx3, Hnrnpu, Id3, Tcp1, Srsf3, Shmt2, Mrpl2, Hpf1, Pdcd5, Cdk4, Rpl26, Ltv1, Pno1, H3f3b, Txn1, Ctps1, Set, LOC100503055, Dnajc7, Mcm7,
Prpf8, Hacd1, Id1, Nop58, Ran, Top1, Hmgb1, Atp5mc1, Psma4, Gpx1, Gm7334, Trim28, Tma7, Nckap1, Bcat1, Ppp1ca, Tubb6, H2ac23, Cks1b, Gm6788, Srm, Cycs, Ddx39a, Atp5mc3, Fst,
Rps28, Dusp2, Eif6, Pin1, Arhgdia, Bud31, Rpa1, Srsf1, Slc25a3, Ppia, H2ax, Gnl3, Psmb5, Fkbp1a, Cnih4, Cox7a2, Mrto4, Exosc7, Rars1, Cdt1, Emb, Uqcrb, Cacybp, Ube2s, Psma7,
Gm5526, Prmt1, LOC100045848, Timm17a, Rpl4, Tipin, Erh, Dctpp1, U2af1, Ruvbl2, Smn1, Aimp2, Top2a, Rps24, Zmynd19, Tmsb10, Anp32b, Impdh2, Dbh, Ppib, Snrpb, Orc6, Bccip, Mak16, Gm11847,
Gm12508, Nop10, H2az1, Snrpg, Atox1, Isl1, Larp1, Mest, Ccnh, Hmgn2-ps1, Myl6, Tpm4, Eif2s2, Atp5f1b, Cnbp, Npm1, Dpy30, Phlda1, Rassf1, Med10, Cox6b1, Stmn1, Rpl14-ps1, Snu13, Tdg,
Ppp1r14b, Clptm1l, Oaz1-ps, Pa2g4, Stmn3, Sumo2, Fbl, Pttg1, Gm10269, Utp4, Nop56, Srsf6, Oxct1, Snord47, Ssrp1, Nsun2, Pcna, Ndufs3, Pabpn1, Ccnd1, Mcm2, Hnrnph1, Tfdp1, Hint1, Exosc2,
Birc5, Srsf2, Sec23b, Ssna1, Timcc, Mela, Srsf5, B2m, Alyref, Timm23, Cbfb, Hmgn1, Dynlt1a, Prps1, Fen1, Hmga1b, Apex1, Pbk, Cdk2ap1, Myl12a, Cox5a, Akr1b1, Rps27l, Nup107, Nme2,
Hspd1, Odc1, Ptbp1, Hsph1, Rnps1, Phf5a, Tra2b, Gpbp1, Phf10, Serf2, Ahcy, Rab5if, Tomm6, Ndufv2, Mrpl12, Chchd1, Sct, Gm8225, Man2a1, Psmc4, Hnrnpll, Sap30, Rpl13a, Socs2, Eef1e1,
Gm13363, Uhrf1, Eef1b2, Nup62, Rpl9, Cct2, Selenoh, Nup35, Dnajc9, Nubp2, Rps16-ps2, Pclaf

Down-regulated or lower (288):
Ddx1, Ech1, Cyb5r3, Gstm2, Rpl5, Plin3, Gnb2, Itm2c, Ndufc1, Idh3g, Npc2, Gpi1, Aldoa, Hpcal1, Sars1, Ifitm3, Rras, Bex2, Tecr, Calm1, Atp6v1a, Sdcbp, Rps26, H2-L, Gap43,
Tesc, H2-D1, Sat1, Tcl1b3, BC094435, Chga, S100a13, Lamtor3, Mfap2, Slc38a2, Cd9, Got2, Acss2, Stmn2, Hcfc1r1, Dusp6, Actg1, Zc3h14, Flot2, Stmp1, Scarb2, Ndufs2, 2700079J08Rik, Gm5643, Dctn2,
Gale, Ifi30, Dlk1, Eif3c, Atp6v1b2, Aamp, Hbp1, Cda, Litaf, Ctsz, Resp18, Marchf6, Asah1, Ephx1, Septin5, Tle5, Rps27a, Hsp90aa1, Prom1, Cltc, Rplp2, Hmgcs1, Rundc3a, Fdps, Plekhb2,
Slc47a1, Vps28, Cela1, Pgam1, Rpl10, Sdf2, Rsph3b, Cotl1, Antkmt, Pfkm, 2810025M15Rik, P4hb, Fxr1, Apbb1, Card19, Prkar1a, Rpn1, Pgf, Sod1, Sh3bgrl3, Fbln1, Bco1, Sec23a, Eef2, Agpat3,
Slc25a4, Rpl22l1, Ubc, Ampd3, Phgdh, Pltp, Cstb, Ndfip1, Srebf1, Hspb8, Bex3, Fam162a, Slc16a1, Nrcam, Xpnpep1, Arpc2, Rpl35a, Galk1, Ctsd, Rhox2a, Dvl1, Crip2, Aldh9a1, Tppp3, Crmp1,
Gm4076, Rpl24, Paip2, Aco2, Arl3, Dnpep, Th, Mxra8, Atp6v0e2, Scg3, Gm10268, Chchd10, Fn1, Eef1a2, Tmem176b, Hspa8, Trappc6a, Itm2b, Rpl6, Ddb1, Pacsin2, Grina, Asns, Dkk3, Rabggtb,
Rpl17-ps9, Rcn3, Crabp1, Crip1, Tpi1, Lpin1, Pygl, Cct5, Trappc1, Laptm4a, Tceal9, Anxa2, S100a6, Ucp2, Atp6v0d1, Dap3, Pebp1, Gas5, Chgb, Gabarap, Fbln2, Psap, Mrpl30, Aldoc, Grn,
Gm4354, Sqstm1, Fstl1, Tspan13, Snhg6, Slc38a1, Atxn10, Pcp4, Asl, Copa, Gm16374, Noct, Prph, Atp6v1f, Phox2a, Msmo1, Ftl2-ps, Lgals1, Nsg2, Gdi1, Mia3, Lmbrd1, Pdcd4, Bsg, Maged1,
Klhl22, Chrna3, Prnp, Gpx4, Idh2, Hebp1, Scd2, Rps27rt, Rps29, Ndufv3, Snap47, Lgmn, Ptprn, Eif3d, Adipor2, Xrcc6, Cmbl, Rpl3, Calu, Sun2, Cyb561, Eno1b, Uchl1, Ppfibp2, Atp5f1d,
Baiap2l1, Wdr6, Slc2a3, Rps4x, Ap2m1, Cd81, Atp1a1, Gch1, Pla2g2e, Msn, Cox5b, Cd74, Qdpr, Tmbim6, Ddit4, Gapdh, P4ha2, App, Gstm1, Naxe, Ddx17, Prkar1b, St13, Sdhc, Prr13,
Dmkn, Laptm4b, Rpl27a, Eno2, Morf4l2, Bnip3, Ifitm2, Maf1, LOC100044627, Tbrg1, Cox6a1, Atp6v1d, Tubb2a-ps2, Stom, Atp6ap2, Sncg, Gm11702, Mrpl24, Egr1, Lmo1, Snx17, Lgals3bp, Rpl34, Rgs4, Gabarapl1,
Cystm1, Gprasp1, Rpl39, Ndufa6, Cst3, Pgk1, Saraf, Mpnd, Got1, Eif4b, Ndrg4, Gstm5, Plxnb2

Gene set: Tcof1 OE mouse GSE1956 sample 181
Study: GSE1956
